Peretinoin_COLO 205
Homo sapiens, Harmonizome dataset Tahoe Therapeutics Tahoe 100M Perturbation Atlas

Peretinoin perturbation in COLO 205 cell line (Tahoe Therapeutics)

Set type: drug perturbation
Association: gene-drug perturbation associations by differential expression of gene following drug perturbation
Measurement: gene expression by RNA-seq

Increased expression (100):
- LMO7 (LIM domain 7)
- DST (dystonin)
- TRIO (trio Rho guanine nucleotide exchange factor)
- FNDC3B (fibronectin type III domain containing 3B)
- AKAP13 (A-kinase anchoring protein 13)
- ANXA2 (annexin A2)
- SPTBN1 (spectrin beta, non-erythrocytic 1)
- RNF213 (ring finger protein 213)
- MYH9 (myosin heavy chain 9)
- TNNC1 (troponin C1, slow skeletal and cardiac type)
- MBNL2 (muscleblind like splicing regulator 2)
- ANXA1 (annexin A1)
- CTNND1 (catenin delta 1)
- TJP1 (tight junction protein 1)
- TXNRD1 (thioredoxin reductase 1)
- MYO5B (myosin VB)
- LPP (LIM domain containing preferred translocation partner in lipoma)
- GULP1 (GULP PTB domain containing engulfment adaptor 1)
- ASPH (aspartate beta-hydroxylase)
- BTBD9 (BTB domain containing 9)
- B2M (beta-2-microglobulin)
- NDRG1 (N-myc downstream regulated 1)
- VCL (vinculin)
- YWHAZ (tyrosine 3-monooxygenase/tryptophan 5-monooxygenase activation protein zeta)
- CYP3A5 (cytochrome P450 family 3 subfamily A member 5)
- MYO1E (myosin IE)
- SMAD3 (SMAD family member 3)
- MACC1 (MET transcriptional regulator MACC1)
- ANKRD10 (ankyrin repeat domain 10)
- C6orf132 (chromosome 6 open reading frame 132)
- EXT1 (exostosin glycosyltransferase 1)
- NCKAP5 (NCK associated protein 5)
- ATXN1 (ataxin 1)
- PARP4 (poly(ADP-ribose) polymerase family member 4)
- CTNNA1 (catenin alpha 1)
- EPS8 (EGFR pathway substrate 8, signaling adaptor)
- ERRFI1 (ERBB receptor feedback inhibitor 1)
- FRMD5 (FERM domain containing 5)
- TPT1 (tumor protein, translationally-controlled 1)
- GCLC (glutamate-cysteine ligase catalytic subunit)
- CD44 (CD44 molecule (IN blood group))
- ACTG1 (actin gamma 1)
- MACF1 (microtubule actin crosslinking factor 1)
- EZR (ezrin)
- SAMD4A (sterile alpha motif domain containing 4A)
- HLA-B (major histocompatibility complex, class I, B)
- ITGA2 (integrin subunit alpha 2)
- ZNF292 (zinc finger protein 292)
- PCSK5 (proprotein convertase subtilisin/kexin type 5)
- PERP (p53 apoptosis effector related to PMP22)
- FTL (ferritin light chain)
- PPP1R15A (protein phosphatase 1 regulatory subunit 15A)
- SLC7A1 (solute carrier family 7 member 1)
- DIAPH1 (diaphanous related formin 1)
- PLAUR (plasminogen activator, urokinase receptor)
- KLF6 (KLF transcription factor 6)
- CYTH1 (cytohesin 1)
- CAPN2 (calpain 2)
- SFTPA2 (surfactant protein A2)
- TMSB10 (thymosin beta 10)
- APP (amyloid beta precursor protein)
- USP53 (ubiquitin specific peptidase 53)
- IFI6 (interferon alpha inducible protein 6)
- MGAT5 (alpha-1,6-mannosylglycoprotein 6-beta-N-acetylglucosaminyltransferase)
- TM4SF1 (transmembrane 4 L six family member 1)
- CLIP1 (CAP-Gly domain containing linker protein 1)
- BCL2L1 (BCL2 like 1)
- ANXA3 (annexin A3)
- RAB11FIP1 (RAB11 family interacting protein 1)
- EGR1 (early growth response 1)
- MYH14 (myosin heavy chain 14)
- TSC22D1 (TSC22 domain family member 1)
- SPATS2L (spermatogenesis associated serine rich 2 like)
- TANC2 (tetratricopeptide repeat, ankyrin repeat and coiled-coil containing 2)
- ZBTB43 (zinc finger and BTB domain containing 43)
- EHBP1 (EH domain binding protein 1)
- SP100 (SP100 nuclear body protein)
- GPCPD1 (glycerophosphocholine phosphodiesterase 1)
- APOL1 (apolipoprotein L1)
- ETV6 (ETS variant transcription factor 6)
- KRT23 (keratin 23)
- ABTB2 (ankyrin repeat and BTB domain containing 2)
- ZBTB20 (zinc finger and BTB domain containing 20)
- AREG (amphiregulin)
- LRRFIP1 (LRR binding FLII interacting protein 1)
- AGAP1 (ArfGAP with GTPase domain, ankyrin repeat and PH domain 1)
- TXNIP (thioredoxin interacting protein)
- KYNU (kynureninase)
- PTPRF (protein tyrosine phosphatase receptor type F)
- DSG2 (desmoglein 2)
- AHNAK (AHNAK nucleoprotein)
- UBC (ubiquitin C)
- PACSIN2 (protein kinase C and casein kinase substrate in neurons 2)
- PHACTR4 (phosphatase and actin regulator 4)
- H1-0 (H1.0 linker histone)
- SDC4 (syndecan 4)
- STK24 (serine/threonine kinase 24)
- TACSTD2 (tumor associated calcium signal transducer 2)
- SPAG9 (sperm associated antigen 9)
- FZR1 (fizzy and cell division cycle 20 related 1)

Decreased expression (100):
CHST11 SNTB1 SLC12A2 SCD MEIS2 RNF43 RHOBTB3 PHF3 CD46 MAML2 NRIP1 GMDS ZNRF3 PDIA3 AHI1 N4BP2L2 SERINC5 GRK3 FAF1 ATP1B1 HCN1 PTEN HSP90B1 EPHB2 LRBA
IL20RA PPARGC1A ETNK1 MECOM BCLAF1 PDE4D NKD1 ASH1L PTBP3 AKAP9 TMEM62 DIAPH3 COG6 TBPL1 LCORL DDX17 HSPA5 CMPK1 NAALADL2 ATP1A4 SCARB1 RFC3 ZMYM2 PCK1 ITGA1
NUCB2 STK39 TDRD3 DENND4C UBAC2 SMAP2 MAN1A1 RBPJ HBS1L IFT88 GAPDH NPSR1 LGALS3BP DDX60 WWOX UBL3 UBR1 UTY TBC1D8 USPL1 CDC42SE2 EHF RARS1 BRWD3 TFRC
HDAC4 STIL RFX7 MBOAT2 MAP2K6 ALG11 MCTP2 DNAJC15 ATAD2 ZNF652 MUC13 MAP3K1 RNF149 NCOA2 CACNA1D MLEC ZKSCAN1 SREK1 PDK3 LNX1 PDS5B USP3 CLYBL KAZN GAPVD1
